CPC001 PC3 6H-diphenyleneiodonium chloride-10.0
Homo sapiens, Enrichr library LINCS L1000 Chem Pert

Set type: genes differentially expressed after treatment with a drug or compound
Resource: https://clue.io/

Up-regulated or higher (10):
SNTB2, ADK, FUT9, DUT, HNF4A, MAPKBP1, ADH5, CDC42, CASP10, NUDT7

Down-regulated or lower (46):
MIA2 PDGFRL ENSA MLEC ABCA5 ATF1 CHAC1 KLHL26 ECPAS MAP4K5 KYAT3 PNOC HUNK CLU IGFBP1 NFKBIE ANK1 NUBP2 CAPG ATP5MJ RPAIN CDC14A CHN2 ASB4 ALOX5AP
CCKAR DPP3 SNX11 KDM3A UBE2L6 ADRA1A IGHM DDX4 IL21R RELB DNAJB4 JAG2 HNRNPH3 ZMYM2 CEP68 CFLAR F3 CACNA1I BBS4 ABCA6 QKI
